# UBL3

Organism: Homo sapiens
Source: CM4AI KOLF21J CRISPRi Gene Perturbation Atlas, Harmonizome

Up-regulated genes (260):
ABCC2, ACTG2, ADAM20, ADAM29, AIPL1, AKR7L, ALLC, ANKRD34A, ANKRD62, ANKRD7, AOC3, AQP1, ARHGAP15, ARHGEF15, ASAH1, ASB14, BCAS1, BGN, BTG4, BTNL9, C10orf53, C17orf107, C1GALT1C1L, C2CD4D, C8orf89,
CAMTA1, CARD18, CATSPERQ, CBX4, CCDC154, CCN5, CCNP, CCR3, CD3G, CDC42, CDH15, CEP89, CES4A, CFAP276, CGB7, CIMIP7, CLEC2L, CLEC4G, COL11A2, COL9A3, CSPG4, CST1, CTSO, CTTN, CUTA,
CXCL14, CXCR5, CYP27B1, CYP3A7, DCUN1D1, DCUN1D4, DDI1, DEFB131B, DKC1, DLX4, DNAAF1, E2F5, EEF1A1, EFHB, EIF3CL, EIF4E1B, ENDOU, ENPP6, ENTPD3, ERLN, ETV2, F2, FADS6, FAIM2, FAM177B,
FAM186A, FAM222A, FAM3C, FBXO40, FGG, FMO3, FNDC7, FRMPD1, FTL, GAN, GBA3, GBP6, GFOD1, GHRHR, GLO1, GLOD5, GLS, GNAT3, GOLGA7, GTPBP1, GUCY2D, GYPB, H2BC6, HECTD2, HLA-DOB,
HLF, HNF4A, HPX, HS3ST6, IDI2, IGFBP2, IL12B, IL17B, IL1A, IL1R2, IL6, ILDR2, ISM2, ITGB3, KCNMB1, KCNN3, KCNN4, KLK14, KLK15, KRT222, LAIR1, LDHD, LHX6, LRRC43, LRRC55,
LRRC75A, LSM6, LTB, MEIOB, MESP1, MIMS2, MOS, MPIG6B, MPP4, MS4A6E, MSX2, NEURL1, NFE2, NKAIN1, NKAPD1, NLRP14, NME4, NOP9, NPFFR1, NPIPB8, NRSN1, NWD1, OLFML1, OPTC, OR14A16,
OR51D1, OVCH1, P2RX7, P2RY13, P2RY6, PACSIN1, PADI1, PAPPA2, PAX2, PCDHGB2, PCM1, PEBP1, PFKFB1, PHF5A, PLA1A, PLK5, PM20D2, PMP2, PNMA6F, PNOC, PODNL1, POLR2H, POTEI, PPTC7, PRDM7,
PTH2, QPCTL, RAB7B, RASL11A, RBFOX2, REM2, RGN, RGS9, RHBDL1, RHCE, RNF103, RNF227, RPL11, RPRD2, RS1, RSPH4A, S100A10, SAMD11, SCG2, SCN4A, SDR16C5, SERPINB8, SERPINE1, SFTPD, SHE,
SHISA3, SIM2, SLBP, SLC23A3, SLC28A2, SLC2A7, SLC30A4, SLC44A4, SLX1A, SMIM36, SPDEF, SPEF1, SPHKAP, SPINK6, SPINT4, SPTBN5, SRP9, STMND1, STRA8, SVOP, TAB2, TAF9B, TAS2R50, TBX10, TBXA2R,
TEKT2, TEX46, TFF3, TLR5, TMA7B, TMEM176A, TMEM213, TMEM236, TMEM31, TMPPE, TMPRSS11A, TMSB10, TNFSF18, TRHR, TTC21A, TULP2, TULP4, UBC, UTS2R, VTN, VWC2L, VWF, WDR38, WDR72, WFDC8,
XCL1, ZAR1, ZGLP1, ZIC4, ZKSCAN5, ZNF345, ZNF492, ZNF582, ZNF608, ZNF703
